Set: Amodiaquine
Species: Homo sapiens
Database: Enrichr library LINCS L1000 Chem Pert Consensus Sigs
Set type: genes differentially expressed after treatment with a drug or compound
Resource: https://maayanlab.cloud/sigcom-lincs/#/Download

Up-regulated or higher (247):
ABLIM1, ACACA, ACOT9, ACSL3, ACTN1, ADA2, ADAM9, AK4, AKAP12, ALAS2, ALDH1A3, ALDH6A1, AMDHD2, ANP32E, ANPEP, ANXA5, AOC1, ARHGEF3, ARL6IP1, ARL6IP5, ARPP19, ATP6V0E2, ATXN1, BBX, BMP4,
BPIFA1, C2CD2, CALML4, CAPN2, CARMIL1, CASP2, CCNB2, CD209, CDC50A, CDK14, CDKN1B, CDKN2C, CEACAM5, CHL1, CHPT1, CIAO3, CMPK1, CNIH3, CNN3, CNOT4, COCH, CORO2B, CREBBP, CRLF1, CRYBG1,
CRYL1, CSTB, CTNNA2, CTNNB1, CTSB, CTSH, CYBB, CYP1A1, CYP1B1, CYTL1, DCBLD2, E2F2, EIF2S3, EIF4B, EIF5A, ENO2, EPHB2, EPS15, EPS8, ERAP1, EYA2, F13A1, F3, FAM171A1, FAM3C,
FCGBP, FGF1, FGF13, FNDC3B, FUCA1, GALNT1, GALNT12, GALNT3, GCA, GMDS, GNAI1, GNPTAB, GOLM1, GPR137B, GRIA2, GSN, HBD, HNRNPL, HSD11B2, HSPA2, IARS2, IDH1, IDH2, IDI1, IFI6,
IFITM1, IGFBP2, IGFBP5, IKBKE, IL17RB, INSIG1, IRS2, ITFG1, ITGA6, ITGB4, KBTBD11, KCNN4, KDELR3, LGALS3, LMO4, LRIG1, LY75, LYST, MAF, MAFB, MAN1C1, MARCKS, MAT2B, MATN2, MED1,
MGP, MMD, MMP12, MPO, MSMO1, MSRA, MT1G, MT1HL1, MT2A, MTUS1, MUC5B, MYO5C, NAV2, NFAT5, NFIB, NFKB2, NMT2, NPEPPS, NQO1, NR2F2, NRCAM, NT5E, NUCKS1, NUDT4, PAQR6,
PCNA, PDGFC, PDZK1IP1, PEX6, PGAM1, PHF20, PHLDA1, PHLDA2, PIK3IP1, PIK3R1, PIP4K2A, PKP4, PLEKHA5, PLK2, PLOD2, PLPPR1, PLSCR4, PNMA1, PPP3CA, PRKCA, PRKCH, PRPH, PSIP1, PTCH1, PTGES,
RAB27A, RAP2A, RAP2B, RARRES1, RASA1, RBBP7, RBM47, RELB, RELN, ROBO1, RRAGD, S100B, SAT1, SATB2, SCD, SCN3A, SECISBP2L, SELENOP, SERINC5, SERPINB9, SERPINE2, SETBP1, SGMS1, SLC11A2, SLC25A37,
SLC26A2, SLC2A1, SLC37A4, SLC4A1, SMAD1, SMS, SMYD2, SNCA, SOBP, SORL1, SOX9, SP3, SPOCK1, SPP1, SPTBN1, STAB1, STK39, SUCLG2, SULT1C2, TBL1X, TBL1XR1, TFDP2, THSD7A, TIMP4, TKT,
TLK1, TM9SF3, TMC5, TMT1A, TMX4, TNFRSF21, TNFSF10, TNIK, TNKS, TOX3, TRH, TRIM16, TRIM8, TSPAN7, TUBB2A, VAPA, WASHC4, WSB2, WWTR1, ZBTB18, ZNF185, ZNF91

Down-regulated or lower (245):
ABHD6, ACAA2, ACADVL, ACTA1, ACTA2, ACTG2, ADGRG2, AGTR1, ALB, AMIGO2, ANXA10, APOC1, AREG, ARNT2, ASNS, ATF3, AUP1, AZGP1, BANP, BCHE, BEX1, BEX3, BTBD3, BTG3, C4BPA,
CA3, CACNA2D2, CALML5, CASP10, CBS, CCR2, CCT2, CCT5, CCT7, CD300A, CD72, CDH11, CEBPA, CEBPG, CFH, CGA, CHAC1, CHGB, CHIC2, CILP, CITED2, CLEC2B, CLEC3B, COL16A1, COL4A6,
COL6A2, COL6A3, CPB1, CRABP1, CRABP2, CRISPLD2, CXCL10, CXCL11, CXCL14, CXCL6, CXCL9, DHRS2, DIPK1A, DKK2, DLK1, DNAJA1, DNAJC12, ECM1, EEF1A2, EGR2, EHD3, ELF4, ELOVL4, EPS8L1, EREG,
ESR1, ETF1, ETS2, EXT1, FBXO11, FCN3, FKBP14, FLRT3, FST, FUT1, GAS1, GAS6, GATA6, GCH1, GLT8D2, GREM1, GSTM3, GTPBP8, GUCY1A1, HAL, HAUS3, HNRNPAB, HOXC6, HSD17B2, HSD17B6,
HSPB8, ID4, IDH3A, IKZF1, IL18RAP, IL1A, INHBA, INHBB, INHBE, ITGAE, JMJD6, KCNE4, KLF10, KLHL41, KLK5, KMO, KRT14, KRT19, KRT5, KRT7, LAMP5, LAPTM4B, LAT2, LPAR2, LRRC15,
MAP7, MB, MEIS1, MFAP4, MFAP5, MMP19, MMP2, MMP7, MN1, MOCOS, MRPS30, MTHFD2L, MTRR, MYBPC1, MYH2, NADK, NFATC4, NIT1, NKX2-2, NNMT, NOTCH1, NPTX2, NPY1R, NSG1, NUDT9,
NXN, P2RX5, P3H2, PBX1, PBX3, PCDH17, PCSK6, PDGFRA, PDLIM3, PDLIM5, PELI1, PELO, PGAP1, PI15, PIP, PLA2G1B, PLAAT1, PLCXD1, PLEKHM1, PLXNB2, PMM2, PON1, PON3, POSTN, PPM1E,
PTGS2, PTHLH, PXDN, RAC2, RBBP8, REEP1, RET, RGS16, RTN2, S100A8, SALL2, SCGB1D2, SCGB2A1, SCGB2A2, SCNN1A, SCYL3, SDC1, SDS, SERPINA5, SERPINB2, SEZ6L2, SH3BGR, SH3BGRL3, SHB, SLC12A7,
SLC25A14, SLC39A6, SLC7A5, SLCO3A1, SLCO4A1, SLPI, SNAI2, SNAP25, SNX7, SOX11, STAT4, STAT6, STC2, STIP1, STK10, SYT1, TAGLN, TENT4A, TES, TFAP2C, TFPI2, TGFB3, THBS2, TIGAR, TIMP2,
TLR4, TMEM267, TMSB15A, TNFAIP6, TNNI2, TNNT1, TPBG, TPM2, TPM4, TSPAN13, TUFT1, UBA1, VPS28, VTCN1, WASF1, WDR41, WT1, ZDHHC11, ZNF165, ZNF232
